Organism: Homo sapiens
Source: Enrichr library RummaGEO DrugPerturbations 2025
Set type: genes differentially expressed after treatment with a drug or compound
Resource: https://rummageo.com/

Up-regulated or higher (1140):
A1CF, A2M, ABAT, ABCA1, ABCB6, ABCC2, ABCC6, ABHD4, ABI1, ABL2, ABRACL, ACAA1, ACADSB, ACBD5, ACD, ACIN1, ACO2, ACOT7, ACSS2, ACVR1B, ACVR2B, ADAM23, ADCY7, ADGRD1, ADGRF4,
ADGRV1, ADM, AGPAT5, AGXT, AHNAK, AHSG, AIFM2, AIG1, AK4, AKAP1, AKAP7, AKAP8L, AKR1B1, AKR1B10, AKR1C1, AKR1C2, ALDH18A1, ALDH5A1, ALDH6A1, ALDOC, ALKBH5, ALPP, ALS2, AMACR, AMFR,
AMN, AMOT, AMOTL1, AMOTL2, ANG, ANK2, ANKRD1, ANKRD37, ANKRD40, ANKRD40CL, ANKZF1, ANXA8L1, APBB1, APLP2, APOBEC3B, APOBEC3C, APOC1, APOH, APOL2, APOM, AQP10, ARFGAP1, ARFGAP3, ARHGAP17, ARHGAP28,
ARHGAP9, ARHGEF18, ARID3A, ARID3B, ARLN, ARRB1, ARSL, ASAH1, ASXL1, ATOX1, ATP1A4, ATP1B3, ATP2B4, ATP5MG, ATP5PF, ATP5PO, ATP6V0A1, ATP6V1B2, ATP6V1G1, ATP8A1, ATP8B2, ATRN, AVPI1, B4GALNT4, B4GALT4,
B4GALT5, BAG3, BAMBI, BCL11B, BCL2L11, BCL2L14, BCL6, BEX2, BEX3, BHLHE40, BLCAP, BLMH, BMF, BMP2, BMP6, BMP7, BNIP3, BNIP3L, BNIP5, BOD1, BPNT2, BRF2, BTN3A1, BTNL8, C1D,
C1orf115, C1S, C2orf72, C3, C4BPB, CALCOCO2, CALD1, CALM1, CALR, CALU, CAMK2G, CAMKV, CAMLG, CANX, CASK, CASTOR2, CAVIN1, CBFA2T2, CBX1, CBX2, CCDC134, CCDC183, CCDC51, CCDC69, CCDC93,
CCL28, CCNB1IP1, CCND1, CCNJL, CCNK, CCNYL1, CD300LF, CD68, CD99, CDC23, CDH15, CDH17, CDHR5, CDIP1, CDK14, CDK5RAP3, CDKL5, CDX2, CEACAM6, CEBPA, CENATAC, CEP250, CERS2, CES1, CFAP68,
CFB, CFDP1, CGN, CHD6, CHD8, CHMP4B, CHORDC1, CHST15, CHST3, CIART, CIDEB, CIDEC, CIRBP, CISD1, CITED2, CKB, CLCN5, CLCN6, CLDN4, CLIC5, CLK3, CLMP, CLN8, CLNS1A, CLPB,
CLSTN3, CLU, CMTM4, CNKSR3, CNN3, CNNM4, CNTNAP1, CNTNAP2, COBL, COL12A1, COL5A1, COL5A2, COL6A1, COL6A2, COLGALT1, CORIN, CORO1C, CPA2, CPNE1, CPPED1, CPQ, CPVL, CRABP1, CREB3L2, CREB3L3,
CREBZF, CREG2, CREM, CRIM1, CRK, CRTAP, CRY2, CRYBG2, CSNK2A2, CSRP2, CSTF1, CTNNBL1, CTSA, CTSB, CTSL, CTSV, CWC15, CXCL16, CYB5B, CYP27A1, CYP2S1, CYP4F3, CYP51A1, CYTH1, CYTH3,
DAG1, DAZAP2, DCAF5, DDX17, DDX24, DDX27, DDX41, DDX47, DDX50, DENND1C, DENND5A, DEPDC7, DERA, DGAT2, DHCR7, DHRS7, DIAPH1, DLGAP3, DLX4, DMD, DMTN, DNAJA1, DNAJB1, DNAJC25, DNMT3B,
DOCK5, DPP4, DPYSL2, DRAM1, DSPP, DUSP3, DUSP9, DYNC1H1, ECHDC3, ECI2, EDEM1, EDNRB, EEF1A1, EEF1B2, EFNA1, EFNA3, EFNB3, EGFL7, EGFL8, EGLN1, EHD1, EIF1AD, EIF3L, EIF4A2, EIF4EBP2,
ELFN2, ELL2, ELOVL5, ELP3, EME1, EML6, EMP1, ENO1, ENO2, ENTPD4, ENTPD7, EPAS1, EPB41L1, EPB41L2, EPCAM, EPHA4, EPHX2, ERAP1, ERICH4, ERO1A, EXD2, EZR, F11R, F2RL1, FABP1,
FABP3, FAM114A1, FAM117A, FAM13A, FAM162A, FAM168A, FAM171A1, FAM177A1, FAM20C, FAM217B, FAM219A, FAM234B, FAM241B, FAM24B, FAM32A, FAM3B, FASTKD5, FBLN1, FBXO17, FBXO27, FBXO34, FBXO44, FBXO7, FGA, FGB,
FGD6, FGG, FHIP1A, FLCN, FLNB, FLNC, FLVCR1, FMOD, FN1, FN3K, FOLR2, FOSL2, FOXN3, FOXP1, FOXRED2, FSCN1, FSTL3, FSTL5, FTL, FUCA2, FUT8, FXYD3, FZD4, FZD5, FZR1,
G3BP1, GAB2, GABARAPL1, GALM, GALNT1, GALNT2, GALNT6, GAN, GAPDH, GATA6, GATM, GBE1, GC, GCLC, GCNT1, GCNT2, GDPD5, GGA2, GGH, GGT7, GK, GLB1, GLDC, GLG1, GLRX,
GLUL, GM2A, GMPR2, GNAL, GNPDA1, GNS, GOLGA7, GOLM1, GPAT4, GPC3, GPR157, GPRC5A, GPX3, GPX7, GRID1, GRK5, GSDME, GSN, GSPT2, GSR, GSTA1, GSTA2, GTPBP4, GUCD1, GUCY2C,
GYG2, H2AC19, H2BC21, H2BC5, HAAO, HADHA, HAUS4, HAVCR1, HEBP1, HEG1, HEPH, HERC3, HGSNAT, HIC2, HILPDA, HINT1, HLA-C, HMGCR, HMGCS1, HMGCS2, HMOX1, HNF1A, HNMT, HNRNPC, HOOK2,
HPN, HPS4, HS6ST2, HSD17B14, HSP90AA1, HSP90AB1, HSP90B1, HSPA1A, HSPA1B, HSPA8, HSPB8, HYCC1, ICAM1, ICOSLG, ID2, IDI1, IGBP1, IGF2, IGF2BP1, IGF2BP2, IGHMBP2, IGSF1, IGSF3, IL17RB, IL17RE,
IL18BP, IL1R1, IL1R2, IL2RG, IL32, IL6R, INSIG1, INSR, INTS10, IP6K2, IPMK, IQSEC1, IRAG2, IRF8, IST1, ISX, ITGA5, ITGA7, ITIH2, ITM2C, ITPKC, ITSN1, IYD, JAML, KAT14,
KAT6A, KAT7, KCNAB2, KCNJ8, KCTD7, KDELR2, KDM2A, KDM2B, KDM3A, KDM4B, KDM5B, KIAA0319, KIAA1143, KIAA1191, KIAA1217, KIAA1671, KIF13B, KIF20B, KLB, KLHL21, KNG1, KREMEN1, KSR1, L1CAM, LAMB1,
LAMB3, LAMC1, LAMC2, LARP4B, LCMT1, LCT, LDHA, LDLR, LGALS14, LGALS3, LHFPL2, LHX6, LIMS1, LIN28B, LIPC, LMNB2, LMO7, LOC112694756, LONP1, LOX, LPIN1, LPIN3, LRP2, LRP6, LRRC59,
LRRFIP2, LUC7L3, LYPD6, M6PR, MAN2B1, MANBA, MAP3K9, MAP4K4, MAP6, MAPK1, MAPK8IP3, MARVELD3, MAX, MBOAT1, MCM6, MED13L, MEP1A, MERTK, METAP1, METTL16, MFGE8, MGA, MGAT4A, MGST3, MICAL3,
MICU1, MIURF, MMP1, MMP14, MOGAT3, MPC2, MPG, MPHOSPH10, MPP7, MPRIP, MPZL1, MPZL2, MPZL3, MREG, MRNIP, MRPL10, MRPL41, MRPS26, MSH6, MSMO1, MSX2, MT1F, MT1X, MT2A, MTARC1,
MTMR4, MTTP, MUC17, MUSK, MVB12B, MXI1, MXRA7, MYL9, MYO1A, MYO1B, MYO1E, MYOF, MYORG, N4BP2L1, NAA25, NAB1, NALF2, NAT8, NATD1, NCBP2, NCOA4, NCSTN, NDNF, NDRG1, NDRG4,
NDST1, NES, NFATC2, NFE2L1, NFRKB, NGDN, NHERF4, NID1, NMNAT2, NMT2, NNAT, NOL4L, NOTCH3, NPC1L1, NPC2, NPEPPS, NPLOC4, NPNT, NPTXR, NR1I3, NR5A2, NRBF2, NRBP1, NRCAM, NSA2,
NSFL1C, OAT, OBSL1, OCA2, OCLN, OPTN, ORM1, OS9, OSBPL2, OSER1, OSGIN1, OVOL1, OXA1L, OXSR1, P2RX4, P2RY6, P4HA1, P4HA2, PACSIN3, PAFAH1B1, PAG1, PALM2AKAP2, PARD3B, PARP2, PBLD,
PBX1, PCDHB16, PCP4L1, PCSK9, PCYOX1, PDGFA, PDIA5, PDIA6, PDK3, PDLIM2, PDP2, PDPK1, PDPR, PDXDC1, PDXP, PDZK1, PEG10, PER3, PERP, PFDN5, PFKFB3, PFKFB4, PGAM4, PGK1, PGM1,
PHAF1, PHF20, PHLDB2, PHYH, PHYHIPL, PI3, PI4K2A, PID1, PIGH, PIGS, PIP4P1, PIR, PISD, PITPNM2, PITRM1, PJA2, PLA2G12B, PLA2G15, PLAGL2, PLB1, PLCB1, PLCG1, PLEKHA2, PLEKHB2, PLEKHG6,
PLEKHH1, PLEKHM3, PLIN2, PLLP, PLOD2, PLPP1, PLPP3, PLTP, PLXNC1, PNKD, PNPO, PNRC1, POFUT2, POLR3D, POU4F1, PPFIA4, PPID, PPIF, PPME1, PPP1R3B, PPT2, PRCP, PRDX1, PRDX4, PRDX5,
PRKAB2, PRODH, PRPF8, PRR15L, PRR5, PRRC1, PRSS23, PRSS35, PRSS8, PRTG, PRXL2A, PSAPL1, PSEN1, PSMB4, PSMB5, PSMC1, PSMC4, PSMC6, PSMD11, PSMD13, PSMD2, PSMD3, PSMD7, PTGES2, PTK2B,
PTPN23, PTPRA, PTPRG, PTPRM, PTTG1IP, PUDP, PYGL, QARS1, QKI, QPRT, RAB11FIP1, RAB11FIP3, RAB11FIP5, RAB37, RAB3B, RALGPS1, RANBP10, RAP1GAP2, RAPGEF2, RAPGEF5, RARS2, RBM33, RBM5, RBM7, RBP4,
RBPMS, RCAN1, RCOR1, RDH11, RDX, REEP1, RETREG3, RFTN1, RHOF, RIMKLA, RIMS4, RNASE3, RNASE4, RNF114, RNF121, RNF138, RNF149, RNF169, RNF181, RNF24, RNMT, RORA, RPL14, RPL15, RPL17-C18orf32,
RPL23, RPL23A, RPL27, RPL30, RPL31, RPL32, RPL36AL, RPL38, RPL5, RPN2, RPS15A, RPS23, RPS24, RPS25, RPS27, RPS29, RPS3, RRBP1, RTL8B, RTL8C, RUSC2, S100A10, S100A14, S100G, SACK1F,
SALL4, SAR1A, SAR1B, SARAF, SAT2, SC5D, SCARB1, SCD, SCGB1D1, SCGN, SCN8A, SCPEP1, SDC2, SDC4, SEC13, SEC23A, SEC24A, SEC24C, SELENOK, SELENON, SELENOP, SEMA4G, SEMA6A, SERPINA1, SERPIND1,
SERPINF2, SERPINH1, SETBP1, SETD5, SEZ6L2, SFI1, SFTPA2, SGCE, SGSM1, SH3BGRL2, SH3D19, SH3GL1, SH3RF2, SH3YL1, SHANK2, SHANK3, SHROOM2, SIAE, SIK3, SIRAL2, SIRPA, SLC11A2, SLC15A1, SLC17A5, SLC17A9,
SLC19A3, SLC20A1, SLC20A2, SLC23A1, SLC25A15, SLC25A3, SLC25A38, SLC26A2, SLC26A6, SLC2A1, SLC2A14, SLC2A5, SLC30A1, SLC35B1, SLC35E1, SLC36A1, SLC38A1, SLC39A14, SLC39A5, SLC46A1, SLC4A8, SLC51B, SLC5A3, SLC5A9, SLC67A2,
SLC7A7, SLC7A8, SLCO2B1, SMCR8, SMIM10, SMIM29, SMOX, SMPDL3A, SMYD5, SND1, SNRPN, SNX30, SNX9, SOD1, SOD2, SOHLH1, SORBS1, SORBS3, SORCS2, SORL1, SOX6, SPAG9, SPATA2, SPATA20, SPATS2,
SPATS2L, SPECC1, SPINK1, SPON1, SPRING1, SPTAN1, SPTBN1, SPTSSA, SPTSSB, SQSTM1, SRP68, SRSF5, SRXN1, ST13, ST6GAL1, STAT2, STAT3, STAT5B, STAU1, STBD1, STC2, STIM1, STK31, STK35, STK4,
STOM, STON2, STT3A, STX3, SUCLG1, SUCLG2, SULT1A3, SULT1C4, SUN1, SUPT6H, SUSD2, SUSD6, SWAP70, SYNJ2, SYNJ2BP, SYNPO, SYT15B, SYT17, SYT7, TACC2, TAF7, TATDN2, TBC1D20, TBCA, TCF7L1,
TCTN3, TDP2, TENT5A, TEP1, TESK2, TET1, TF, TFAP2C, TGFBR3, THRB, TIMD4, TIMM10B, TIMP2, TIMP3, TLN2, TLR2, TM2D2, TM4SF20, TM6SF2, TM9SF4, TMBIM1, TMCC1, TMEM120A, TMEM176A, TMEM207,
TMEM25, TMEM37, TMEM38B, TMEM41A, TMEM41B, TMEM45B, TMEM92, TMEM94, TMEM97, TMEM98, TMT1B, TNFAIP1, TNFAIP3, TNFRSF10D, TNIP1, TNKS, TOB1, TOP6BL, TOX4, TP53INP2, TPD52L1, TPI1, TPST1, TPT1, TRAF3IP2,
TRAK1, TRAM2, TRIM3, TRIM35, TRIM9, TSC1, TSC22D2, TSPAN13, TSPAN9, TSR1, TTC7A, TTLL4, TTR, TUBB3, TUBB6, TULP3, TULP4, TYRO3, U2AF1, UAP1L1, UBC, UBD, UBE2O, UBE2V1, UBE2Z,
UBE4A, UBFD1, UFC1, UFD1, UGDH, UGT2A3, UNC119, UPB1, URAD, VAT1, VCP, VDAC1, VDAC3, VGLL3, VGLL4, VIL1, VILL, VSIR, VTA1, WASHC2A, WBP11, WDFY1, WIPF1, WIPF2, WIPF3,
WIPI1, WSB1, WTIP, WWTR1, XPC, XPNPEP3, XYLB, XYLT2, YEATS2, YPEL5, YTHDF1, ZBTB25, ZBTB34, ZBTB43, ZBTB5, ZDHHC7, ZDHHC9, ZFAND2A, ZFHX3, ZFP14, ZFP36L2, ZFYVE1, ZFYVE21, ZMYND8, ZNF133,
ZNF134, ZNF317, ZNF331, ZNF384, ZNF395, ZNF462, ZNF488, ZNF529, ZNF549, ZNF652, ZNF701, ZNF778, ZNF879, ZPR1, ZXDB

Down-regulated or lower (1006):
CNOT12 CNRIP1 EPS8 CFAP97 VNN1 CRIP2 SLC12A7 CREB5 MYO5C TRIM47 HTATSF1 HOXB5 SH3KBP1 HES6 STK10 ODF2L CTPS1 QTGAL PFN2 SLC25A12 XRCC2 NSD1 CDIN1 AFAP1L2 SHH
TOP2A SNTB1 SYK DKC1 STXBP1 SLTM POLR2L PAQR5 SRP14 ARHGEF1 SLC35F2 TECPR1 PPARG LRP8 C9orf152 SEH1L TRIB1 PABPC1L ETV1 ZNF318 CKAP2 VPS13A KLRC3 MKI67 MDC1
POF1B HOXB3 SP140L CISD3 PAPSS2 ENKD1 BCAS1 MPP3 TPM2 SESN2 DUT EPHB3 ZKSCAN5 PPP1R1B SLC7A5 BTBD1 HOXB9 CYB561 S100A11 NFKB1 SLC35E2B RBBP4 ZNF532 BICDL2 RBM15B
PLXNA3 CACNA1D FABP5 MLF1 FMN1 TRIM59 PTAR1 DERL1 AMIGO2 POGK SF3A3 ZNF239 TMEM168 TMC4 NT5E PSAT1 PAX4 IQGAP3 DACH1 ADAM15 ASAP2 TNFRSF12A IVD TNFRSF11A FAM91A1
IER3 PMEPA1 CDCA7 CYP3A5 ZNF587B ZNF875 ITGA3 TMTC2 CIMIP2C LRFN4 KLF3 SLFN5 DPEP1 PARP14 MLEC MAN2B2 CCDC50 VANGL2 BRCA2 KCTD1 CUEDC1 JADE1 TBCB PLA2G4A C8orf76
PHACTR4 WNT7B STK39 OSTF1 LARS1 TEAD1 PLEKHG2 TCFL5 YIF1B HDAC7 PARP4 NOX1 MLPH C21orf58 CD44 RAPGEF3 ZNRF3 GJC2 SET IRF9 PARVA C1orf21 CPSF2 STMN1 KIF21B
SHKBP1 ADGRG1 ZMYM4 CTBP1 ZYX GABRP RHBDF1 PDZK1IP1 FFAR4 TFDP1 CEP55 SECISBP2 HMGB1 MEF2A CSNK1G1 VARS1 MMAB RNPEP TP53 GDA CETN2 ULK3 IARS1 TMEM44 TCF7
TMLHE TNRC18 RNF41 GTF3A KNL1 C6orf141 TRERF1 ZNHIT6 SNCG SLC1A4 SGSM3 SLC38A1 UVSSA RASSF10 MOB3B SBF2 PPCDC ABCC3 MPHOSPH8 POGLUT1 TRIM8 TNFAIP2 RFX5 GFUS TRNP1
RCN1 ZBED5 UBR1 CCL15 DNASE2 EGFR EIF3J SACK1H BHLHE41 IFT57 CCNB2 OPRL1 CYP39A1 ROGDI ANAPC15 NFIB BBLN CRYBG1 RCC2 H2AZ1 ZNF558 UTP23 ETS2 ERMAP IMPDH1
SLC12A9 TKFC ST3GAL4 NUSAP1 SH3BGRL3 ZC3H4 CHMP4C DEPDC1 STAMBPL1 POU2AF3 EPS8L1 GJB3 SOCS4 NFE2L3 IQGAP1 CCDC9B LYZ SACK1E TMEM54 GNAI2 PLXNA2 ZNF827 RBBP7 PPIA FERMT1
RASA3 SORD SLC35C1 GTF2H3 PLPP2 EIF4G3 CMTR2 MSN MYB RIMBP2 SUZ12 DMPK GNAI1 MAP2K6 KIF23 TANK PROSER3 SKIL PRKD2 SLC7A1 DHX34 CENPF PLAA ERAP2 EIF1AX
ZDHHC20 SPG11 RGMB MTHFD2 TARS1 AGRN KITLG S100A4 OGT DGKQ SERPINB5 FAR2 MTMR1 CCT5 PLS1 MCRIP1 BCL2L15 MMP7 MGAM2 ZBED3 GOLM2 STIM2 NEUROG3 TCF12 TAF2
ETV6 FCGBP DBNL IDH2 SPRED1 PDE3B UGT1A8 CAPN1 FBXO32 DMWD CAAP1 NAA50 TAGLN2 POLR1G C19orf33 SETD7 KANSL1L FGFRL1 SEPSECS GMDS CA9 GALNT12 AKR1B10 ANP32A ASPM
OAS3 CRACR2B PGCKA1 NUP62CL NCDN C17orf75 PRC1 ALDH4A1 AGBL5 MBD6 RNF6 DENR SLC44A4 MMEL1 MGLL CYSTM1 MECOM NLE1 ZNF215 CEP15 GALNT14 TSPAN1 PHF19 VSIG10L PTK6
PDZD8 STEAP4 IGSF9B EMC10 NIBAN2 MZF1 SRSF3 CHRAC1 PDS5B MAML3 HCAR1 PHLDA1 TRIM29 R3HDM1 GREP1 PPIP5K1 PRDM8 PAQR4 TPM1 TMEM250 ARHGEF16 CIC IGFBP2 UBTF COMMD4
TPPP MYEF2 STXBP5 TSTD1 MTA2 SHROOM4 PHC2 LRIG3 RASGRF2 SLC75A1 KRT20 TMEM63A ZNF609 ORC5 RIOX2 PYGB BTNL9 TXLNG MAPK15 F5 FKBP5 ADNP CRABP2 PODXL ABTB2
AKR7A3 HNF4G ICMT CMPK2 FLOT2 TMC6 KNSTRN CD82 MNS1 DIAPH3 DNAJC10 ENTR1 SPATA31H1 SYNE2 CCDC57 BIRC5 TP53I11 USP40 ESAM FLOT1 R3HDM2 SLITRK6 RTL10 CARNMT1 GATA2
WDR35 CASZ1 YARS1 USP54 DPEP3 SELENOF TRMT2A MZT1 GNG12 SPIN3 WLS FANCL HS3ST1 AIFM3 ATL1 B3GNT3 REG4 NDUFB9 BMAL2 TNFRSF14 SAMD10 SEMA3C FBP1 HOXA9 PDE10A
SCRIB GART CDC42EP1 SATB1 PTTG1 SPNS1 ARFGEF3 ZDHHC21 SNUPN ZSCAN12 KIF4A EFR3A ARHGEF2 ITPR3 NGEF TRIOBP CCDC88C TP53BP1 ANKIB1 DNM1 P2RY2 PABPC4 KDM4A PTPRB ST3GAL1
DGKZ CDCA8 SLC12A2 CHRM3 SERP2 ZNF587 CEP192 CPT2 MTAP PROM2 SEL1L3 HJURP SMC5 FKTN KCNK1 FANCI MROH6 INTS3 MCF2L DSCC1 SPRYD3 PDE4D MYH14 NBEAL2 CCDC112
PEAK1 SPDEF KLK12 LACTB2 TAF15 MRTO4 MYRFL CEP78 ITGA1 PRR5L ABLIM3 PGGHG CSTF2 PHLDA2 CDKN2A MRPS21 ZNF888 HMGB2 PHLDB1 STAT6 TASOR HOXA13 FAM3D PPP3CA AUNIP
PRNP TNFSF15 BCKDHA UBE2S NFIA ANTXR2 GRAMD1B TRIP13 MST1R LCMT2 RNASET2 SOWAHB CALCOCO1 TCIRG1 ZDHHC13 MID1IP1 TEAD2 DEPTOR ILDR1 DNAJA4 ETV5 SP100 ABCD1 PITPNC1 EPHB4
SPNS2 NUDT22 PPP1R7 DENND2D ADAP1 RBM41 CHAC1 SRGAP2 GSTO2 ALG13 MAL2 NPIPB11 BTG2 ERN2 CLEC3A ZNF710 TRIM38 MNX1 CENPE HP1BP3 ZSCAN23 EPHB6 WASF1 SH3BP4 SLC1A1
TSPAN3 BOP1 MCCC2 VSIG2 HMGA1 CSRP1 GJB2 EFNB1 BRCA1 MCAM IL36R UCP2 ICE2 ODF2 ANXA13 ALDH16A1 GASK1B TMC5 UBL4A MAT2A LIMA1 ITGA6 ANAPC7 RAP1GAP LRRC8B
UPF3A LRRFIP1 GTF2A2 CDK13 ISL1 FAM120A DCBLD2 MYRF STK24 SGPP2 RAVER2 MAN1A2 PTK2 EIF4G1 MYBBP1A TJP2 SIPA1L2 BUB1B SDR16C5 KRCC1 DUSP4 CENPI PURB GALNT15 SLC37A1
SLC52A3 ANKMY1 BCLAF3 PABIR1 CEMIP2 LRBA SH3BP2 TBCD IFT81 ATP2C2 TRIM56 CSK DVL1 NR2F1 MYO1E MEGF8 SFXN2 SMARCA2 SERBP1 ARVCF PPP1R10 IQCE PCNX2 UBXN2B SPTBN2
NAA10 NAPRT RGS3 PLEKHA6 LMO4 PLEKHB1 SCLT1 SLC25A22 RUNX1 PHF20L1 NHS AGO2 ARL14 SH2B3 REPS2 CARS1 PSRC1 FOXM1 CFAP44 LSM14A SRSF10 QSOX1 SEPTIN2 SSRP1 GRHL2
TMX4 SKA3 IFT74 AQR NPIPA2 COL16A1 COL17A1 RCC1 MYO10 PKP4 AOC1 CD47 CDC20 EPS8L3 ZNF776 PLK2 VOPP1 ITPR2 TM7SF3 POU2AF2 VWA2 TMEM129 DTYMK RUVBL1 LITAF
TMEM178B PSIP1 ZNF594 TMPO SDCBP PIGW MAOA SGMS2 HOXA11 MARS1 BBX FARP2 SMG9 BORA ABHD2 GPX2 LGALS3BP HMGB3 NEO1 NCAPG AK3 LGALS4 ECT2 IFFO2 GATD1
TRPA1 CAPN8 OR51E1 SAE1 HNRNPK MEPCE ARHGAP23 SMC1A ERCC1 KLK11 PTGR3 CIP2A FRY AGK ZNF655 E2F7 ZBTB18 GAREM1 CNTRL LIMS2 CTBP2 CLIC4 CSPG4 MUC16 PTGS2
SLC45A4 RFX7 LRATD2 AP1B1 LRRC56 ARHGAP32 CCDC18 DAB2IP MAP3K5 SNX1 FAM149A DHX33 ZNF185 ANO1 SHMT2 TRA2A HNRNPU SYTL1 ANKH DLGAP5 ARPIN-AP3S2 CEBPB ENC1 CREB3L1 TEX261
ACACA PARP8 ITGB5 PNRC2 ZFAND1 CDC42EP3 WASHC5 CRACR2A PARPBP COPS6 NAA40 ULBP1 ZBTB14 MAP3K20 ATG3 TRAPPC9 NCAPG2 CCNA2 PIH1D1 NOL11 SBSPON ZMPSTE24 TCEA1 OBSCN PTPRH
SLC7A11 ARAP2 SCNN1A SCYL3 PCK2 ALG11 UBE2E3 B4GALNT3 ORAI2 RAET1L BMP4 SLC5A1 OSBPL5 GARS1 PIMREG CMSS1 INTS6 TRPS1 YWHAZ ZHX1 LRRC14 LIMCH1 ADAMTS6 DGKH CRYBG3
RASSF3 F2R DMXL2 ARSD CTTNBP2NL CCDC14 INF2 UCHL5 ARHGAP11A KIF18A VPS36 UBE3C RRM2B VWA8 MTX3 DHFR PTPRF RFXAP GABPB2 MUC20 KLK6 NIN PUM3 MEIS2 SLCO1B3
PRR11 VANGL1 EFHD2 IRS1 UBA1 NSD2 SLC25A10 C13orf46 SLC6A9 PROCR PRKDC IFITM2 SLC43A1 MTBP RNF139 NDC80 PSPC1 CREB3L4 TMEM243 CLDN3 PIGQ KCNC3 RAB27B SMAD6 TESC
ACVR1 MARCKSL1 MYOM3 RNF43 TNK2 HAGHL SAMD12 SLC4A2 SKA1 SERPINA2 LFNG ZDHHC1 MLLT6 GSTK1 TMEM184A RNPEPL1 NIPAL2 CYTH2 H2AZ2 IPO9 BAX KIF2C SLC16A7 TTF2 CENPU
ITGB4 INPP4B EHF TM4SF4 HNRNPA2B1 TSEN15 RANBP1 INPP5D OCIAD2 IRAK1 SKAP1 TRIQK RB1 RAD21 CCZ1B DNASE1L1 SDC1 ABCF2 FAM111A RALGAPA2 PLAAT3 HOXA10 GGT6 ATAD2 ARHGEF39
EHBP1L1 SEPHS1 MED29 FZD6 FAM131B PDCD6 CDC25B CATSPER2 NMUR2 ONECUT2 HIVEP2 S100A6 DDAH1 TBC1D31 AXIN2 ARID1A DNPEP WNK2 GPRIN3 TPX2 FRMD4B TLE1 NYNRIN ATF6B WWC1
FAT1 PGM2 MUC5AC ARSJ EME2 GRTP1 PLA2R1 CFTR QPCT AEN MTOR AGL ATP10B CYRIB MMRN2 ARHGEF38 U2AF2 PPM1N NSMCE2 RORA ZMIZ2 USF3 BPTF TRIM31 MYO19
FIBP GSTT1 NUCKS1 AQP5 CEMIP LGALS9 GRPEL2 ARMC10 SLC1A5 RIPK3 CEP170 PTPN13 TNS2 TGM2 RABGAP1L DNAJC5 CAPRIN1 ZFP91 MAP4K2 SLC41A2 FUT4 CDCA7L ABCC4 EIF5AL1 EVPL
CA12 JDP2 CHRNA5 ESPL1 FAM110C CD24

Set: GSE158632 3 V 5 OXYQUINOLINE HUMAN
Study: GSE158632
